Npas4 (DataSet_11_093)
Mus musculus, KnockTF

Method: differential expression after knockdown or knockout of a transcription factor or cofactor; direction is not given

Most changed genes, in the source's order (500):
Arc Guk1 Npas4 Mtfp1 Cnn1 Syt12 Aoc3 Stk33 Stk11ip Tm4sf20 Cplx3 Tmprss11d BC016579 Ttc29 Krtap16-1 Vipr1 Shisa2 Krt12 Slc2a2 Phgr1 Tslp Crhbp Gm4871 Trim67 Sorcs3
Xpc Slc4a5 Krtap5-3 Egr4 Dkkl1 Prl8a6 Erbb4 C2cd4b Agtr2 Vmn1r50 Gpatch11 BC024139 Triml1 Klra15 Adh6a Dsc1 Abca16 H2-Q2 Hmx1 Chodl Tstd3 Lypd6 Cort Adam24 2610028H24Rik
Sucnr1 Stac3 Kif3b Gimap9 Lpl D930028M14Rik Tmprss4 Krt82 Rhag Krt86 Guca1a Krtdap Slc47a1 Dcpp1 Klk11 Cpne9 Pcdhb1 Cfhr1 Pnma2 Meox1 Ppp1r3e 4930564D02Rik Gpr31b Prkaa2 Wnt10a
4930518P08Rik Fbxw13 1700003D09Rik 1700110I01Rik Tmem232 Or5d18 Acoxl Sprr2i Sv2b Kcna1 Samt4 Gm20556 Coro2a Tgm5 Vmn1r43 Gpr151 Tmed6 Gm4814 Arhgef39 Tmtc4 Fli1 Pthlh Sh2d2a Mup3 Mypn
Smug1 1700086O06Rik Egr2 Neurl3 Rasgrf1 Vmn1r49 Mcpt4 Acot7 Timd4 Krt20 Lpar3 Rin1 Chmp7 2310005A03Rik Gm14743 Tmem8b Ism1 Izumo3 Slc7a15 Akr1c21 Npffr2 Lrrc3 Rhbdl3 Sdr42e1 Rem2
Clca2 Ubtfl1 Mreg E230016K23Rik Lypd1 AI661453 Pla2g2e Panx2 Rnf152 Alox8 Ceacam13 Plcxd3 Bard1 Cyp2a12 Skint10 Hsdl1 Fgf21 1700080N15Rik Tmem45b Krtap7-1 C920009B18Rik Fibcd1 Rasd2 Tbx21 Mb21d2
Lpar2 Pars2 Bpifa1 Slc4a7 Foxb2 4933407G14Rik Rasgrp1 Hspa1a Or4e5 Dnajc27 Ccdc17 Alppl2 Ube2u Sowaha Pate4 Cimip6 Msgn1 C8g 4921524L21Rik Syce1 Mrgpra3 Gpr22 Prss54 4933402N03Rik 4930483J18Rik
Pde6c Cntn5 Slc25a54 Slc23a3 4930483O08Rik C030013G03Rik Slc24a3 Itga4 Eppk1 Defb5 Spink5 Nlrp4c Ildr1 Prl7a2 Prl3b1 Rcvrn Itpka Asb1 Slc39a4 Tmem190 Nip7 Tektl1 Scn3a Rgs4 Mospd4
Hoxa9 Abcf1 Hormad2 Fam131a Tasl2 Tnfsf11 Nlrp4b Fitm1 Gcnt7 4930511A02Rik Prl3a1 Trmt10b Ccnb1 4930429F11Rik A230057D06Rik Gm5082 Gabrb1 Ldhc 4933427E13Rik Dbpht2 Krt75 Gtsf1l Gzme Esco2 Rgs13
Trim42 Krt33a 4933416E03Rik Rasgrf2 Mllt1 Coxfa4l3 Zglp1 Mrgpre Sdr16c5 4930500F04Rik Bdnf Serpina6 Krt23 Zmynd10 C920021L13Rik Vgf Kcnip2 Ces1f Gabrb2 4930474N09Rik Dusp4 Alpk1 Tbck Fam47e Apol7a
Ldhal6b Smtnl1 Or13c7 B3gnt6 Nlrp9a Nlrp3 6030498E09Rik Acsm5 Tas1r1 Edn1 Ccl22 Camsap1 Cartpt Rasl10a Steap4 Mlip Rasal1 Ptprcap Prl2b1 4930467D21Rik Hmgb4 Cyp2j11 Tmed8 4930474H20Rik Wdr77
Iqcg Kera Sbspon Slc16a13 Eomes Cct6b 1700003G18Rik Angptl1 Kcne2 Gk2 Csn1s1 Sstr3 Svs6 Gnpda1 Dnase1 Gprin2 Clec2d Smpx T Fam163a Gm7854 1700042O10Rik Itprip Col22a1 Pou4f2
Slc25a31 Wfikkn1 Fbxw14 Csn1s2b 1810007D17Rik Mylk Tuba8 Lrit2 Prg4 Cst6 Abca6 Adamts19 E130304I02Rik Atp1b4 Ramp3 Tnfsf14 Cd276 Scnn1g Xcr1 Mak Tifab Or55b4 Hpca Klk13 Hspb3
Nptx2 Fbxo8 Trhr2 BC031361 5830432E09Rik Sult2b1 Fam169b Fshb Cdh17 Actrt1 Xkrx Klra19 Nkx6-3 Itpk1 Uchl4 Cldn19 Pnpla6 Nr0b1 Klra1 Siglecl2 9530036O11Rik Abcc2 Mir133b 4931406H21Rik Klk1b5
Tanc1 Add2 5830428M24Rik Klk1b11 Bfsp1 Vmn1r54 Cyp2c65 Egr3 Spef2 Gsx1 Icam5 Fxyd6 Fgd2 Bsdc1 Fam236c 4933417E11Rik Chtf18 Xcl1 Rmi2 Opn3 Ern2 Hba-a1 4930556M19Rik Zfp879 Nat1
Drp2 Lpin3 Egfl6 H2-Q5 AU022793 Fbxw21 Usf1 4930558K02Rik B4galt3 Serpinb2 Myf6 Igll1 Fam32a Stac Clnk Chrna9 6530411M01Rik Chmp2b Tesc 6720468P15Rik Tinagl1 Cd163 Vmn1r47 Spmip5 Ankrd9
Fabp2 Tdpoz1 Slfn10 4930413E15Rik Phf21b Trpv6 Spry4 Neat1 Rps6ka3 Matcap1 Ccdc158 Tmem170 Gkn2 Spinkl Ccne2 Tbx1 Slc35f4 Tm4sf4 Thsd4 LOC100043315 Igbp1b Defb41 Kcnip3 Pax1 Ccdc3
Gsta3 Mas1 Apoc2 Col15a1 Kcnu1 Cdk6 Sephs2 Mndal Ctxn3 4932702P03Rik Tex22 Dusp6 Lad1 Sva Ift43 Il15 Gpr137c Mtx3 Slc25a13 Actl11 Naip2 Gpr87 Tacstd2 Tmem86a Slc15a5
Irx2 Isl1 Klf11 Lrsam1 Dema1 Osgin2 Serpina5 Lrfn1 1700048M11Rik Hemgn Tbx2 Slc9b2 Gch1 Hbb-y Pcdh17 Cdk14 Nlrp4f Itih3 Ankrd33 Lyl1 Tssk3 Nr1i3 Or4e2 Clmp Plg
Spata18 Ccl12 Stk36 Cd200r4 Ces1g Pax4 Ngfr Ankrd69 Per2 Tmem212 Prokr2 Or4c3 Kcnn2 Cst12 4930509K18Rik Cldn5 Tnfrsf11b Dicer1 A330033J07Rik Spata2l Glce Ugt2a3 Morn5 Prl6a1 5730409E04Rik
